Cell-essential genes in BxPC-3
Homo sapiens, BioGRID ORCS

The 33 cell line GeCKOv2 dataset from PMID:27260156 was re-analysed using the CERES method in PMID:29083409 and this CERES dataset was loaded into ORCS. To identify gene hits at an FDR < 0.05, ORCS estimated FDRs for the CERES GeCKOv2 dataset using customized gold-standard positive and negative sets of genes. The custom positive set included genes essential in at least 90% of cell lines in both the CERES Avana dataset (PMID:29083409) and the 10 cell lines included in Bertomeu et al. (PMID:29038160). The custom negative set included genes essential in zero cell lines from one of the two datasets and in <=10% of the other dataset. Genes scoring among the top 1,500 in >10% and at least two cell lines in either of the following three studies were further filtered from the negative set: PMID:27260156, PMID:27760321, PMID:28162770.

Cells: BxPC-3 (Pancreatic Adenocarcinoma Cell Line)
Setup: Timecourse, 21 Days
Phenotype: cell proliferation
Library: GECKO v2 (CRISPRn, knockout, Cas9)
Format: Pool, negative selection
Genes scored: 17627
Analysis: CERES
Hit criterion: Score.2 (FDR) < 0.05
Study: Aguirre AJ (2016), PMID 27260156

Hits (1876):
POLR2D, MYC, POLR3A, BUD31, AFG2A, KPNB1, AFM, ATP6V0C, RPL3, CCNA2, LONP1, RPL32, RPS19, NOP16, SMU1, RPL38, HNRNPU, LSM2, UBL5, CTDP1, SPC24, DHX15, RPLP0, SNRPD1, SF3B1,
NUTF2, PRPF19, PTPMT1, EIF2B2, RPL9, VPS28, DBR1, SFPQ, CDC45, UBE2I, CCT4, SART3, PSMB5, GAPDH, GEMIN5, BRF1, POLR1H, LSM11, CDC16, RPL23, WDR82, POLR3H, GBGT1, SNRPF, PCNA,
LSM7, CPSF3, BIRC5, TAF1B, TCP1, ISG20L2, PRPF38B, RMP64, PLK1, PES1, PSMA6, MAD2L1, DNM2, RACK1, CDC20, PSMB4, EIF3I, CDC23, GNB1L, EIF3D, ZFP82, RRM2, SNRPC, ISY1, FBL,
POLR2C, RPS20, PMPCA, RPL18, RPL37A, MED30, RAN, RNPS1, SF1, AK6, CHEK1, RPL12, RPL34, DARS1, HEATR1, RPL24, DHDDS, ECD, ALDOA, SNRNP25, NLE1, PSMB7, IMP4, CIAO2B, POLR2E,
SF3B5, CRCP, SNRPA1, PSMB3, NUP93, ANAPC4, SNAP23, RPS18, RFC5, TRMT112, RPS28, SRP9, SCD, DUT, VCP, VPS25, TRAPPC1, HARS1, DDX41, VARS1, RPS13, SMC6, PTPN23, SF3B4, EIF6,
TRAPPC8, RAD9A, TOP2A, EIF2S1, TSEN54, SRSF7, CCT8, YARS1, HAUS3, SRP54, DHX9, CTAGE8, RPS11, MED8, SRSF1, PRPF8, TNFRSF13C, SPATA31A7, ARMC7, TRMT5, SMC4, TICRR, RPL13A, RNMT, ARIH1,
NELFB, UBE2N, WDR74, IARS2, RPL8, TUBGCP4, WDR43, PPP1R10, RBM39, KIF23, EIF2B5, CHMP6, PPP4C, NOP58, WDR33, PHB2, HINFP, NUS1, NPAT, NCAPG, TOMM22, METTL1, NAA30, ATP2A2, GFER,
RBM14, RBX1, GMPPB, GPN3, RPS10, POLR2L, MARS2, NDOR1, SAP30BP, PSMA5, THOC3, RPS24, ATP6V1B2, RPF2, EIF2B4, COPE, ERH, XAB2, GINS3, SYMPK, DDX49, CPSF2, RUVBL1, SPC25, ALG2,
NAA25, RMP24, COPA, ATP5PB, LSM8, FARSB, DHX8, UFD1, PCBP1, MRPS21, WDR70, HSPE1-MOB4, FDX2, PELO, ERBB3, NSMCE3, CDCA8, CCT2, GOLGA8N, SNAPC2, NFYC, SRSF2, SPDL1, NVL, RRP9,
CENPW, NRF1, MRPL18, PABPN1, PHAX, TP53RK, SKP1, SNRNP27, PPP1R12A, ATP5ME, RPL7, NOL6, POLE2, RPL36, ARFRP1, RPA3, PKMYT1, RFC4, RPL30, DDX21, GTF3C4, KNL1, PCBP2, CLEC18C, POLR1E,
TUBB4B, DONSON, POLR2K, AP2S1, ACTR6, YY1, SEC61A1, ACTL6A, URB1, IPO13, NUP85, HAUS1, TUBG1, UPF1, RCC1, POLR1F, DDX20, IL1B, LARS2, NOP56, TRIAP1, RFC3, PFDN2, RSL24D1, ERCC3,
RPS27, SMC2, RPS5, PSMD12, RPL19, PSMB1, SBNO1, RSL1D1, RPP38, DHX33, SNRPG, EFL1, LARS1, NIFK, RPL13, RAE1, WDR3, PRIM1, DDX59, AGAP6, VMA12, POLR3K, SS18L2, PSMG4, DTYMK,
SMC5, MRPL53, ATP6V0D1, WDR55, RPA1, CSNK1A1, EXOC7, MSTO1, LIN37, BCAS2, DCAF13, EIF4E, RPL11, VHL, GINS1, CENPM, SLC39A10, SARS1, POLR1B, TAF8, ASH2L, PSMD8, MCM6, PPP1CB, RPP14,
MRPL39, PTMA, ATP5F1A, GLE1, SRSF3, INTS8, ARL2, WDR12, RPL26, DAD1, FARSA, HYOU1, IARS1, DIMT1, NFS1, TBC1D3F, PSMD1, GTF2A2, RPL6, PSMB2, HSPA8, FASN, CAPZB, FNTB, ARPC4,
TPX2, SLC7A6OS, CDIPT, UTP20, ECT2, MIS12, ELP5, GUK1, LETM1, TXNL4A, POLR2I, HSPA5, ENO1, SEH1L, BARD1, RTCB, NOP10, PFDN6, RBM25, RPL4, NOP2, ANAPC2, RRM1, POLR1C, UBA5,
GTPBP4, STX18, PFN1, TONSL, POLR3B, TUBB, GNL2, SUPT6H, NOB1, PCID2, NDUFB10, PGAM1, HNRNPC, ELP6, MED21, NPLOC4, WDR59, CENPL, SSU72, PAK1IP1, TUT1, PFDN5, SNRPD3, GRHL2, HAUS4,
MRPL57, RPL27, E4F1, MASTL, LSM3, SOD2, U2AF2, ISCA2, PSMD14, GOSR2, TMA16, CHMP2A, COQ2, U2AF1, PPAN, RANGAP1, EXOSC2, EIF1, GGPS1, AASDHPPT, CDC27, NAA20, ABT1, DPAGT1, ACTR2,
NUCLEOLIN, ST20-MTHFS, MCM3AP, POLD3, MRPS16, SKA1, RPS23, RABGGTB, XPO5, PPWD1, RRP36, COPB2, AGAP5, SNUPN, TSG101, DDX39B, RIOK1, CDC7, DDX46, MED11, NSMCE2, RPS15A, ANAPC5, USPL1, GINS4,
EIF4A3, KLF5, SYS1, OSGEP, RPAIN, TBCC, RPA2, RPS7, MRPL23, CENATAC, WASF2, NAE1, PDRG1, CDK9, TUBE1, PSMC3, CDK1, GAR1, SUPV3L1, DDX27, PCF11, TRIP13, NUDT21, NUF2, SHQ1,
RBBP6, PSMA7, GRPEL1, GTF3C1, ARPC3, RPL27A, SNW1, TTF1, MRPL34, FTSJ3, SNU13, YARS2, EXOSC10, PDCD2, ATP5PO, CARS2, NCBP1, STX4, UTP3, RAD21, TINF2, NIP7, CEP97, CHAF1B, CMPK1,
DDX10, RBBP4, POLR2H, COPS4, HSPE1, ESPL1, COPS6, KIF11, DHPS, PRPF4, NMD3, DDX42, DBF4, UQCRC1, CDK12, BUB3, SDAD1, TOMM20, PRELID3B, COMMD3, HJURP, ZMAT5, ATP5F1B, COASY, KRR1,
MCM5, PRPF40A, NIPBL, POP5, NDC80, LSM4, CSNK2B, NDUFS5, HNRNPL, PSMD7, PSMC4, MAX, PSMA3, RPAP2, TUBGCP6, CIAO1, SON, HNRNPK, CSTF3, EIF5, TSR1, CFAP298, CHMP7, SPOUT1, DAP3,
PPP1R15B, ZNF830, VMA22, RPS29, SCAP, DMAP1, CHORDC1, WDR26, PHB1, PRMT1, POLR3E, MED26, SMNDC1, CDK2, ELOB, ACTR3, RAB10, RPL15, TRIR, COPS3, HMGCS1, KARS1, HSCB, UBA52, TRAPPC11,
GFM1, MAK16, RPP21, NEDD8, CSTF1, HNRNPM, PRPF6, PGS1, MRPL47, GPX4, ELP3, INCENP, DDX56, SOD1, RPL14, CEBPZ, NSMCE1, RARS2, COQ4, MED17, SF3B6, ICE1, RPL37, EEF2, EIF3B,
SNRNP70, QARS1, EXOC8, RPL31, ORC6, CKAP5, SNRNP35, TRAF2, UBE3D, ANAPC10, CENPE, GPN2, TBL3, UTP18, TFAM, SRP72, AIRIM, ACACA, HUS1, PPIL2, TMED2, PPIH, CABIN1, WDR77, NUP153,
COG1, MRPL10, GPS1, YKT6, HAUS8, GNL3, MRPS6, CFLAR, SEM1, USP39, H4C15, IMP3, WEE1, COA7, HYPK, COG4, DROSHA, ORC1, RPL7A, NOP14, WDR1, INTS2, CCNH, ATL2, GET3,
METTL14, DIS3, NSF, POTEG, MED31, VARS2, NFYB, WDHD1, PTPA, RUVBL2, MRPL38, BORA, STN1, NUP35, RPL35A, DPH3, PYROXD1, SRP19, TEDC1, RNASEK, PWP2, PABPC1, CARS1, DCTN5, NCAPH,
MED7, TCOF1, CTCF, PMPCB, CDC123, YPEL5, PPP1R8, SNF8, ATP5MF-PTCD1, SNRNP40, NCAPG2, TBP, POLR3C, CPSF4, ACTB, PSMD4, SMARCB1, XRCC6, UBE2M, RAD51, MRPS24, H3-3B, MEPCE, WDR83, VPS72,
RNF25, VPS33A, SPCS3, SMG7, NAA15, MRPL17, PRPF3, DNAJA3, NDUFS8, TRAPPC3, EIF3G, MYBBP1A, UBA3, MYBL2, ETF1, DDB1, NPIPA5, VPS29, NXF1, WDR75, GABPA, PCYT1A, AURKA, MTOR, ATP6V1G1,
ELP2, RTF1, DTL, HSPA9, COA5, SMC3, RPL35, MRPL42, NARS2, COG3, ROMO1, VMP1, MIOS, SACM1L, DYNC1H1, RBM14-RBM4, MDN1, EIF3A, RPS16, CUL2, PRELID1, DHX38, UTP25, KAT8, THAP1,
THOC7, CPSF6, PNO1, H4C11, EXOSC6, PPIL1, PPP1R2, CWC25, ELP1, EXOSC8, SRSF10, SUPT16H, TEN1, ACTG1, RPS25, LTV1, SRRT, BRD4, PSMC5, TEDC2, MFAP1, THOC1, EXOSC5, NAA50, INTS9,
HES1, MCM7, SLC25A26, SEC61G, MRPL54, POLD2, SASS6, PCDHGA4, RPF1, PUF60, TIMM29, METTL16, MCM3, WDR18, MRPL36, GTF3C3, NELFCD, TRAIP, COPB1, SSB, RPS3A, TIMM23, RBBP5, MTIF2, GTF2H3,
SNRNP200, ZNF84, MED9, POP7, RRP15, UBA2, RPL29, NOM1, AAMP, PSMC2, INTS3, LTO1, ATP6V0B, VEZT, ARPC2, PA2G4, YJU2B, SUDS3, NDUFA13, CTU1, ALG11, DNLZ, GTF2H2C, NOL8, CHERP,
TEFM, NEDD1, LRR1, ATP5PD, SUMO2, RPS8, KTI12, MCM2, KANSL2, TNPO3, YEATS4, MAD2L2, MRPL21, TSEN2, GTF2B, TUBGCP3, RPL23A, EIF3L, SSRP1, PSMA4, MRPS28, TUBA1B, PRPF39, ELOA3BP, RPL18A,
CIAO3, RPS12, COG2, NSA2, PEDS1, PRPF38A, DDX24, ELL, BANF1, SMG6, POLRMT, DYNC1I2, BRAT1, BUB1B, HDAC3, NUP43, CENPN, EIF5B, NOL10, SRSF6, GSPT1, BDP1, NCAPD3, CAP1, VPS54,
THOC5, NUP133, RPLP2, CCT6A, DHX35, H2AZ1, SF3B2, HS6ST1, RPL7L1, NDUFAF3, CDC73, PSMA1, STXBP3, PRP4K, MRPS30, B3GALT6, OIP5, MRPL33, RPLP1, CCDC59, KANSL3, IK, UNC50, SF3A3, THAP11,
NUP155, ZNF665, NUBP1, RNGTT, ARID1A, EXOSC7, RRP1, FEN1, SNRPB, MIS18A, EBNA1BP2, DHX36, MRPL40, PSMG3, VPS51, POLR2G, CCT3, RAB43, CMTR1, UBE2H, GRWD1, CFL1, MCM4, KIF18A, DDX47,
SOHLH2, MRPS11, SRRM2, EIF2B3, RPS21, MED4, VPS13D, FURIN, MRPS25, PTTG1, POC1A, UBR4, PHF12, NUP54, GARS1, IPO7, MRPL27, NDUFB9, SARS2, SBDS, MRPL44, MRPS14, PSMD3, UTP4, EXOC4,
MRPS7, NBAS, TANGO6, SETD1A, HMGA1, STT3A, CENPK, WARS2, MRPS23, GTF3C5, TWNK, INTS13, CDT1, PPIL4, KIN, PNKP, NMT1, RBM17, PSMG1, UQCRQ, ANAPC11, DOLK, GEMIN2, UBE2L3, EIF2B1,
TAMM41, EWSR1, TIMM10, RPS14, ADO, COX5A, ADPRS, EEF1B2, DDX52, MARCHF5, PDCD11, FARS2, UTP15, PREB, SLC25A3, TARS2, ZCCHC9, BYSL, PRPF31, REV3L, ALG14, RPN1, TSEN34, ZNHIT2, EP400,
DNAAF10, MED20, GTF3C6, RPS26, MMS22L, GEMIN6, AURKB, PSMC1, ABCE1, ALG1, PLA2G1B, MTRNR2L3, CWF19L2, UFL1, MRPL19, GINS2, MZT1, SGO1, C19orf53, CCT5, SEC61B, SPOP, EXOSC3, H2AC13, EMC1,
CFAP20, INTS15, VPS4A, RRS1, FXN, B3GAT3, AARS1, WDR7, RBM18, DHFR, MRPL12, POLR2B, MED6, NOL11, XRCC5, SNIP1, THAP12, UQCR10, HSP90B1, PSMD6, MRPS18C, IPO9, BRF2, UFM1, WDR24,
EIF5A, MTRNR2L1, TADA3, BMS1, ATP6V1H, FAM124B, MRPL28, NUP107, CRKL, NDUFAF7, MRPL41, TTC7A, VPS45, PRAMEF14, SFSWAP, TRAPPC4, MRPS10, MRPL4, REX1BD, VRK1, OXCT2, NDUFB8, ACTR10, CWC22, MTG1,
H3C14, SMN2, GTF3A, MED1, SART1, NARS1, PPP1R35, PSMD2, NOC4L, JUNB, NHP2, GPR61, EAPP, MYH9, ABCF1, TOP1MT, NUTM2A, DYNLRB1, NUP160, HMGB1, NUMA1, SPRTN, SCO2, TPR, SENP6,
YJU2, QRSL1, UFSP2, MFN2, AGO1, MRPS31, CINP, CNPY2, POLR2F, MAT2A, TSLIG2, USP14, ZNF721, NDC1, NOL12, POLR2A, PISD, ZNF217, KANSL1, PFDN1, PNPT1, CNOT3, SRPRA, MED10, PHF5A,
RPL28, YEATS2, DNAJB12, KCNQ2, CHCHD4, WDR25, USP7, TOE1, ELAC2, SMARCA5, RBM42, NOL9, RPS3, TBCD, MRPS34, BCLAF1, GEMIN4, USP36, METAP1, CCDC12, FOXRED1, MED15, NDUFV1, RABGGTA, RPL10A,
BCS1L, DDX18, ACTR1A, NDUFA2, TAF5, TTI2, THG1L, PKN2, EMC6, CEP85, SCFD1, NUP62, PPIE, EXOSC4, EEF1G, WDR4, AFG2B, STIL, METTL5, MRPL13, DCTN3, EIF3K, RPS15, RANBP1, CALM3,
DHX16, COPS8, PIK3R2, RPN2, RPTOR, GADD45GIP1, MED19, OSBP, NUP88, PMF1-BGLAP, CASR, INO80B, TMEM165, SAP18, RPL5, MAU2, SAMD4B, ERAL1, SNRPE, TTC27, FGFR1OP2, HNRNPH1, RTF2, NPM1, ANKRD52,
CDH1, LDLR, SETD2, WDR46, CEP192, NDUFAF5, MTREX, MTG2, TICAM2, CDC5L, ZSWIM8, SACK1H, MOCS3, NCBP2, TMEM258, CERS1, CDC37, FOXD4L4, TCEA2, RTEL1, TRIM74, USP5, FBXL12, NGDN, TIMM13,
LUC7L3, H2AC20, EIF4A1, ALYREF, ZPR1, PDCL3, RNF4, UFC1, DGCR8, RPSA, CRNKL1, LCN12, DSN1, SRSF11, RACGAP1, NCKAP1, EIF4G1, ERBB4, RRAGA, SEMA6B, E2F3, SNAPC3, COX15, DET1, CENPH,
COX17, CUL3, SNRPD2, MPRIP, DARS2, CCNC, SNRPA, PAPOLA, KLF17, HOXD13, SRCAP, NDUFB4, DNAJC17, HTRA2, TBCA, HSPD1, SAP130, GPATCH4, DNAJC21, NDUFS2, MESD, LRRC2, DNTTIP2, EIF3F, SF3B3,
NBPF11, NPC1, ELOC, AFG3L2, LGALS9B, YBX1, LRPPRC, UBE2K, TEX10, PSMC6, CNOT2, PDE4DIP, ZNG1E, GOLGA2, TARDBP, GFM2, NAF1, TAF10, NDUFB6, IRS1, ESS2, GPHRA, SLC35B2, CTU2, TAF1A,
EXOSC9, DDX55, KCTD10, SEC13, VPS26C, KIRREL2, SRP68, MDC1, SNRNP48, MRPS18A, RPS9, KRTAP9-2, SLC39A7, MRPL45, HID1, H3C3, SKA3, METAP2, SAE1, ZZZ3, MRPS18B, AHCTF1, COX4I1, TIMMDC1, KDSR,
ATP6V1A, CLP1, SPTSSA, TRIM6-TRIM34, RPS6, PIGS, PPP2R1A, PPP2CA, WRAP53, COX6C, SF3A2, NDUFB5, KDM8, FOXM1, CALHM2, POLR2J3, PHPT1, XPO1, TRNAU1AP, CACTIN, MRPL9, CLTC, MDM2, MRPL30, METTL2B,
XRN1, EIF2S2, AP2A1, RNF19A, FDXR, HECTD1, TRIM28, MRPL22, AP2M1, PPRC1, GLO1, NOPCHAP1, TOMM40, SRP14, CDIN1, ATP13A1, NSMCE4A, PIGW, TAF7, RMI1, CENPC, MRPS12, TELO2, CENPA, FSAF1,
BET1, COA3, ATP5F1D, LAMTOR3, POLR2J, NRBP1, TMA7, TXN, IDH3A, RPUSD4, EXOSC1, MRPL46, TAF1C, PCDHA1, PITRM1, RIF1, PMF1, SDE2, WSB1, TRNT1, RAB1B, HMGCR, EPRS1, ADAM10, GBF1,
MNAT1, GET4, FKBPL, POLG, FAU, ILK, IGFBPL1, NDUFAF1, SUPT4H1, MTERF4, LIN54, STX5, PLA2G5, SREK1, GLMP, SMPD3, AKIRIN2, MPV17L2, USB1, FMC1-LUC7L2, KIF20A, DIRAS3, SLC39A6, PSMA2, SP1,
BLM, FBXO5, SNAPC5, MARS1, ZNF407, RAB7A, LCE1A, C17orf58, MECOM, YBEY, GSDMD, DPH6, CHD8, KCNA10, RPRD1B, ZNF143, SLMAP, PRORP, PROCA1, BRCA1, UBB, RCL1, TMEM79, TMEM41B, DDX19B,
DIDO1, WASHC2C, POLD1, NOP9, SKA2, ARCN1, PAXIP1, UROD, CYFIP1, DCTN6, RTRAF, RARS1, TPRKB, TCERG1, CYCS, SLITRK3, CDC25B, H2AC12, PARS2, SIRT4, PRPF18, ATP6V0E1, USP37, NAA38, HAUS2,
TRUB2, RSBN1L, SNAPC4, LOC7795, ZNHIT6, MALSU1, SDHC, MARCHF6, SEC62, LAMTOR5, PTCD3, CHTF8, TMEM53, RETREG3, MMP24, NDUFA6, COPG1, ORC5, LINS1, RTKN2, NRDE2, HGS, ATP5F1E, KDM3B, CKS2,
HEMK2, HOXA11, P2RX7, MIB2, CDK6, POP1, RAC1, IPO5, MARCHF3, AHCY, TAF12, PWP1, RAB6C, CHMP1A, ING3, ADAMTSL4, MICOS10, EIF3H, TLE2, CLCNKA, MYO1E, BUB1, MRPS2, RPL17, LIG4,
NAPA, PRC1, HAUS5, MED28, IDI1, NSL1, TTK, PPP1R7, ACSL3, PNN, SMARCE1, POLG2, RPRD2, AP1S1, PYURF, PAM16, KAT5, LPO, COMMD2, NSUN4, HSPA13, UBE2J2, STPG3, NELFA, DNAJC8,
PPP1CA, USP17L5, NDE1, DDX6, DOLPP1, DCTN4, CHMP3, WBP11, WDR73, MRPL3, FCF1, ALG6, HARS2, EPX, TCFL5, IL1R2, CEP57, POLE, SRBD1, EIF3M, PLPP1, TEKT2, DDOST, HASPIN, MED22,
NFRKB, GGTLC2, YTHDC1, TSACC, CTNNBL1, EIF1AD, RAD50, POT1, N4BP2, DNAJB6, RHEB, ZNF705G, AATF, ZBTB35, PRMT5, TRMT6, ANKRD42, RNF144B, GAK, GGT1, GRAP, GRB7, SEMA4B, MVK, SAMM50,
STXBP1, GIPR, TPI1, COX8A, HECTD3, PUSL1, GHSR, NDUFAB1, SCNM1, SLC12A5, TECR, DPP3, NDUFS3, VTA1, RPP40, ST20, TTI1, STRIP1, CCNK, DDX54, ELP4, DNAJB13, EIF4G2, TRAPPC5, NRDC,
IGF1R, MRGBP, ASF1B, PIK3C3, GALR3, GTF3C2, PGLS, CTR9, NASP, KRTAP5-11, IST1, ZMAT2, ZNF532, TAMALIN, GJB2, GNAT1, THAP7, EIF3J, SRFBP1, HOXC9, GGA3, POLR1D, PRKACG, CHCHD1, FIP1L1,
ZNF396, CYP4B1, RPS19BP1, LRRC59, CCDC86, PTAR1, TUBGCP5, TFB2M, PTPRM, RFC1, AGPAT2, RBFA, SCARF2, CLPB, TNPO1, PSTK, PKN3, CTC1, ANKHD1-EIF4EBP3, ZBTB17, COX10, METTL17, CDK11A, TRAPPC12, TSLIG1,
SLC13A2, KCMF1, UBTF, NUBPL, DENR, MRTO4, ATG9A, PCDHA8, XRCC2, ATR, NUP58, MRPS22, DUSP12, AK4, PPP1R11, TMEM106A, GAL3ST4, AMIGO1, ATP6V1E1, TRMT13, DLX3, DDX17, GRHPR, OR13J1, TMEM94,
ANAPC1, FOXC1, GTF2A1, KCNQ4, EFNA3, DLD, OLA1, PLK4, COG8, MRPL43, ACTRT3, MSL2, BNIP1, SH3BP2, NAPG, PCYT2, CCAR1, TPT1, NRG2, SLC25A48, RELA, EDAR, FDX1, ATP13A2, CPB1,
LAMTOR2, BAG3, MCMBP, ITGA5, NOTCH2NLA, SLU7, TIPARP, TOPBP1, ACO2, COX7A2, MAEA, TSR3, JMJD6, SCYL1, SRRM1, POTEF, CEP152, CARD14, GATB, FASTKD5, TOR2A, IMMT, RIOK2, SMIM5, PCSK9,
CPSF1, TIPIN, RPS27A, TARS1, ZNF34, NDUFA5, BCL2, PIGB, NCAPH2, CCSER1, PCDHAC1, SPNS1, CHD4, DNAJC24, CPAP, CEP120, RASA3, HNRNPF, LYZL6, LENG1, CXCL17, SP2, CTDSP1, TXNL4B, RRAGC,
RND2, CSE1L, ACTR8, ZNF506, REXO1, PDE4C, LCN15, GTF2E2, MYO1F, HMGN2, CRBN, STOML2, FBP2, NTSR1, UNC45A, CRLS1, INTS1, ATF4, ERCC2, ZBED6, SDF2, BRI3, MTO1, CBLL1, CHIC2,
GPN1, CA5A, LSM10, EFR3A, NMBR, PROKR1, PLEKHG2, RSRC2, H3C13, NFE2L2, RNASEH1, USE1, ARHGAP42, ZNF574, UNC119, NUDCD3, SMARCC2, CACNG1, TUBG2, OR4F4, ATP5PF, GSTM2, BRK1, ARSA, APRT,
SMO, TBC1D8, LIN52, GABPB2, ZRANB1, EHHADH, ZNF839, MED29, DCTN2, EEF1A2, MPHOSPH8, PIK3R1, SRPRB, ENDOG, HOXD10, PPM1G, DPM3, TUBD1, TIMM44, B4GALT7, COQ6, SPDYE2B, RIOK3, TRRAP, TLCD1,
SDCBP2, LURAP1, CFAP144, ISYNA1, DR1, AKT1, NDUFB2, GPSM1, ECSIT, STIP1, KLK12, DDX28, RBM8A, EPC1, KDF1, NUFIP1, C11orf58, ZXDC, FAM86B2, SCUBE1, DRAP1, DDX51, CNIH2, PUS7, ABCF2,
MRPL49
